A549 PHA-680632 1ΜM 24H
Homo sapiens, Enrichr library Sciplex Drug Perturbation Signatures 2025

Set type: genes differentially expressed after treatment with a drug or compound
Resource: https://jaspar.elixir.no/

Up-regulated or higher (499):
AAK1, ABCC1, ABCC2, ABCG2, ABL2, ABTB2, ABTB3, ACBD3, ACP2, ACSS2, ACTN1, ACTN4, ADAM10, ADAM17, AFF1, AGPAT3, AGR2, AHCYL2, AHNAK2, AKAP13, AKR1B10, AKR1C1, AKR1C2, ALDH1A1, ALDH3A1,
ALPK2, ANKRD30A, ANXA2, ANXA3, AOPEP, AP1G1, AREG, AREL1, ARHGAP18, ARHGAP24, ARHGAP32, ARID2, ARID4A, ARL15, ARL4C, ARL6IP5, ASCC1, ASCC3, ASPH, ASTN2, ATF7IP2, ATG7, ATOSA, ATP1B1, ATP6V0A1,
ATP6V0E1, ATP6V1A, ATXN10, AUTS2, BABAM2, BAX, BCAP31, BCAR3, BCL2L1, BORCS5, BSG, C5AR1, CA12, CAB39, CADPS2, CALR, CAMK1D, CAMTA2, CAPN2, CASK, CASTOR2, CAV1, CAVIN1, CAVIN2, CCND3,
CD44, CD81, CDC42BPA, CDKL5, CDPF1, CDR2, CEACAM1, CEACAM6, CELSR1, CEMIP2, CHD6, CHORDC1, CHST11, CLN8, CLTC, CNKSR2, CNTN1, COL5A2, COX15, COXFA4, CPA6, CPEB2, CPNE4, CPNE8, CPPED1,
CSNK1G1, CST3, CTSD, CUEDC1, CUX1, CYB5B, CYBA, CYFIP2, CYP4F11, CYP4F3, CYTH3, DCAKD, DCP1A, DCP2, DDB2, DHCR24, DHX29, DIS3L2, DKK1, DNAAF9, DNAJC10, DOCK5, DSCAM, DST, DSTYK,
DTNB, E2F5, ECE1, EEIG1, EFNA5, EIF2AK4, ELOF1, EMC10, EMC7, ENTPD4, EPB41, EPB41L4A, EPHX1, EPS8, EPS8L2, ERC1, ERRFI1, EXOC2, EXOC6, EXOC6B, EYA4, FADS2, FAF1, FAM107B, FAM13B,
FAM168A, FAM234A, FAT1, FBXL5, FDPS, FDXR, FHL2, FLNA, FNDC3B, FOXJ3, FRAS1, FRMD5, FTO, GALM, GALNT1, GALNT15, GARRE1, GCC2, GCLC, GCLM, GCNT2, GCNT3, GDE1, GDF15, GFPT1,
GGA3, GIPC1, GOLGA4, GOLGB1, GPAA1, GPATCH2, GPRC5A, GPX2, GSTP1, GTF2I, GULP1, HEATR5A, HECW1, HERC4, HEXA, HIBADH, HIF1A, HMGCS1, HMOX1, HORMAD1, HSD17B14, HSPG2, HSPH1, IFFO2, IGF2BP3,
IGFBP4, IGSF1, IGSF11, IMMP2L, IMMT, INVS, IP6K2, IRAK1BP1, IRAK2, IREB2, IRS1, ITGA2, ITGA3, ITGB5, IWS1, JUP, KCMF1, KCTD1, KDM4B, KDM4C, KDM5B, KIAA1217, KIF3B, KLHDC10, KLHL24,
KPNA1, KPNA6, KRT18, KRT19, KRT7, KRT8, KRT86, KRTAP11-1, LGMN, LIMA1, LITAF, LLGL2, LPIN1, LPP, LRMDA, LRP10, LSM14A, LY6E, LYST, MACF1, MAML2, MAML3, MAP2K2, MAP3K1, MAP3K8,
MAP4K4, MAP7, MARCHF7, MARK3, MBD5, MBNL1, MCU, MDM2, MED13, MED29, MEGF8, MEGF9, MGAT5, MICAL3, MICU1, MIER3, MITF, MKLN1, MLEC, MLLT10, MMAB, MMP7, MPG, MRPS35, MTMR9,
MVP, MXD4, MYH10, MYO10, MYO18A, MYO1B, MYO5A, MYO9B, MYOF, NAV3, NCEH1, NCOA3, NDUFA9, NDUFAF6, NEBL, NEDD4L, NFAT5, NMRAL1, NPAS2, NPEPPS, NR3C1, NR5A2, NRCAM, NT5C2, NTN4,
NUMB, OGDH, OSBPL3, OSBPL8, OTUD5, P3H1, P4HB, PAPPA, PARN, PATJ, PCCA, PCDH9, PCDHB16, PCSK7, PDE3A, PDE4C, PDGFD, PDK4, PDSS2, PEDS1, PEPD, PERP, PFKFB3, PFN1, PGPEP1,
PGRMC2, PHACTR2, PHF14, PHLDA3, PHLDB2, PHLPP2, PIP5K1A, PIR, PKM, PLCD3, PLEC, PLOD2, PLPP1, PLSCR4, POC1B, POLH, POLR2L, POTEF, PPIB, PPM1H, PPP4R3A, PPP6R2, PRICKLE2, PRKCA, PRKX,
PTGR1, PTMS, PTP4A2, PTPRK, R3HDM2, RAB10, RANBP10, RANBP9, RASSF6, RBFOX3, RBM47, RBMS2, RBPMS, RERE, REV3L, RGS20, RILPL1, RNASEK, RNF145, RNF217, ROCK2, RORA, RPLP1, RPLP2, RPS19,
RPS21, RPTOR, RRM2B, RSRP1, RTN3, RUSC2, S100A10, S100A4, S100A6, SAMD12, SBNO1, SDC1, SEC31A, SEPTIN10, SEPTIN9, SERPINE1, SESN1, SETBP1, SFTPA2, SIPA1L3, SLC12A6, SLC27A4, SLC2A1, SLC2A6, SLC35E3,
SLC43A2, SLC6A6, SLC7A11, SMAD3, SOCS6, SPACA6, SPATA7, SPECC1, SPINT2, SRGAP1, SRPK2, STAT5B, STAT6, STK38, STX8, STXBP5, SULF2, SYT1, TAC4, TANGO6, TANK, TAOK3, TAX1BP1, TBC1D5, TBC1D8B,
TCF7L2, TCP11L1, TEAD1, TFPI2, TGFBI, TGFBRAP1, TGIF1, THSD4, TIGAR, TKT, TLR6, TM4SF1, TM7SF3, TM9SF2, TMEM135, TMEM156, TMEM164, TMEM214, TMPRSS4, TNFAIP8, TNFRSF10B, TNFSF15, TNS3, TOB1, TPCN1,
TPD52L1, TRAK1, TRAM1, TRAPPC9, TRIML2, TRIO, TSKU, TSPAN15, TSPAN3, TTC28, TTC7A, TTYH3, TUSC2, UBA52, UBA6, UBASH3B, UBE2D3, UBE2H, UBE2R2, UBL4A, UGDH, UIMC1, UNC13B, UNC45A, UNC5D,
UQCRFS1, USF3, USP24, USP9X, VAPA, VDAC2, VPS13C, WDR59, WNT7B, WWTR1, YAF2, ZBED5, ZBTB38, ZC3H3, ZCCHC7, ZDHHC9, ZFHX3, ZMYND8, ZNF124, ZNF148, ZNF217, ZNF280D, ZNF33B, ZNF500

Down-regulated or lower (500):
AAGAB ABCC3 ACER3 ACSL3 ACTG1 ACTR2 ADGRA3 ADPGK AGAP1 AHI1 AKAP1 AKAP10 AKT3 ALDH3B1 ALDH7A1 ANKIB1 ANKRD17 ANKRD44 ANLN AP2B1 APBB2 APLP2 APP ARHGAP11B ARHGAP21
ARHGAP26 ARHGDIA ARID1A ARID4B ARIH1 ARIH2 ARPC2 ASPM ATAD2 ATAD5 ATP1B3 ATP2A2 ATXN1 AVL9 B4GALT1 BARD1 BASP1 BAZ1B BIRC6 BMPR1A BRAF BRCA1 BRD4 BRIP1 C5
CACNA1D CACNG8 CADM2 CALU CANX CAPN7 CAPNS1 CAPRIN1 CASP8AP2 CATSPERB CBX5 CCDC138 CCT3 CD63 CDC123 CDC27 CDK12 CDK5RAP2 CELF1 CENPE CENPF CENPK CENPP CEP112 CEP128
CEP170 CEP350 CERS6 CHCHD3 CHD1 CHD9 CKAP5 CLASP1 CLIP2 COA1 COG7 CP CPLANE1 CPLX2 CPSF6 CREB1 CREBBP CRIM1 CRTC1 CSDE1 CSE1L CSNK2A2 CST1 CUL3 DAG1
DCAF10 DCAF7 DDX10 DDX46 DDX56 DDX6 DEK DGKD DHDDS DHX9 DIAPH1 DIAPH3 DICER1 DIP2B DNAJC1 DNAJC2 DNAJC5 DNAJC7 DNM2 DNMT1 DNMT3A DPY19L1 DPYSL2 ECPAS ECT2
EEF1D EHBP1 EIF2AK3 EIF3A EIF4A1 ELF2 ELL2 ELP4 EML4 ENAH ENO1 ENSA EPAS1 EPB41L2 EPC2 ETFA EZR FAM193A FANCA FANCD2 FANCI FBL FGA FGB FGD6
FHIT FLNB FN1 FOXN2 FOXP1 FRA10AC1 FTH1 GALNT10 GAPDH GAREM1 GCFC2 GDNF GEN1 GLG1 GLI2 GMPS GNB5 GNPDA1 GON4L GPATCH8 GPC6 GPCPD1 GPRIN3 GRB2 GSR
H2AZ2 HACD2 HACD3 HEATR5B HIP1 HJURP HMBOX1 HMMR HNRNPC HNRNPU HNRNPUL1 HSP90AA1 HSP90AB1 HSP90B1 HSPA5 HSPD1 HUWE1 IPO7 IPO9 IQCB1 ITGB1 ITSN2 JMJD1C KDM2A KHDRBS1
KIAA0753 KIF11 KIF14 KIF18A KIF18B KIF4A KLF13 KLF5 KLF7 KLHDC4 KMT2A KNL1 KNTC1 KPNA2 KPNB1 KTN1 LARP4B LDLRAD3 LGALS12 LGR4 LIMCH1 LIN52 LRIF1 LRIG1 LRPPRC
LRRFIP2 LUC7L3 LYRM4 MACROD2 MACROH2A1 MAGI3 MAP3K14 MAP3K20 MAP3K21 MAP3K5 MAPK1 MBTD1 MCM4 MEF2A METTL16 MKI67 MLLT3 MMS22L MORF4L1 MPHOSPH9 MRPL13 MTA3 MTUS1 MUC5AC MUC5B
MYADM MYO19 MYO1D MYO1E NAP1L1 NAP1L4 NCAPD2 NCAPG2 NCOA2 NCOA6 NCOR2 NECTIN2 NEIL3 NETO2 NF1 NFATC2IP NFE2L2 NFIA NFX1 NINL NIPSNAP1 NLN NOL10 NOP58 NPM1
NPRL3 NQO1 NR1D2 NR2C1 NR4A1 NR4A2 NSD1 NSD2 NSMCE2 NUCKS1 NUFIP2 NUP153 NUP155 NUP210 NUP93 NUSAP1 OGA OPHN1 OSBPL10 OSMR PABPC1 PACS1 PARD3 PARP4 PAWR
PCM1 PCNX4 PDE10A PDE1C PDE4D PDIA3 PDXDC1 PDXK PGM2L1 PHB2 PHC3 PHKB PHLPP1 PKP4 PLA2G4A PLAUR PM20D1 PMEPA1 PNPT1 POFUT3 POGZ POLA2 PON3 PPHLN1 PPP1CB
PPP1R21 PPP1R9A PPP2R5C PPP2R5E PPP6R3 PRC1 PRELID2 PRIM2 PRKAR2A PRKCE PRKD3 PRKDC PRPF8 PRR11 PSD3 PSEN1 PSMD1 PTK2 PTMA PTPN11 PTPN4 PTPRF PTTG1IP QRICH1 QSER1
RAB1A RAB6A RAB7A RAD21 RAD51B RAN RANBP17 RAP1B RAP1GAP2 RBL1 RBM25 RBM39 RFWD3 RHOA RHPN2 RNF111 RPL18 RPL19 RPL27A RPL3 RPL8 RPLP0 RPN2 RPRD2 RPS8
RPSA RSF1 RSPO3 RSRC2 SAMD8 SBF2 SCAF11 SCFD1 SCMH1 SEC63 SEPTIN6 SEPTIN7 SEZ6L2 SFPQ SFXN1 SGCE SH2D4A SH3D19 SHLD1 SIN3A SKIL SLC12A2 SLC1A5 SLC35F3 SLC35F5
SLC38A1 SLC3A2 SLC44A1 SLC4A7 SLC7A5 SLF1 SLTM SMAD2 SMARCC1 SMC1A SMC4 SMCHD1 SMG6 SMIM44 SNAP25 SNW1 SPATS2 SPC25 SPPL2A SPTBN1 SQSTM1 SRRM2 SRSF10 ST6GAL2 STT3B
SYNRG TAF15 TALDO1 TASOR2 TBC1D8 TBCA TBCK TENT2 TESC TFRC THADA THRB THSD7A TM9SF4 TMEM120B TMEM245 TMOD3 TOM1L1 TOP2A TOPBP1 TPI1 TPM4 TPR TPX2 TRA2B
TRAF3 TSC22D1 TUBA1B TUBGCP5 TUG1 UBA2 UBE2D2 UBE2G1 UBE2K UBE2Q2 UBE3A UBE3C UBR5 UBTF UNK URI1 USP36 USP53 VCP VDAC1 VIM VKORC1L1 VPS53 VPS8 VRK2
WDFY1 WDHD1 WDR33 WDR62 WIPF2 WSB1 WTAP WWC1 WWOX WWP1 WWP2 XIAP XRCC5 YWHAE YWHAG ZDHHC17 ZFP36L2 ZKSCAN1 ZMYM4 ZNF638 ZNF652 ZNF721 ZNRF3 ZRANB3 ZZEF1
